TMEM121B
Homo sapiens, CM4AI KOLF21J CRISPRi Gene Perturbation Atlas, Harmonizome

Up-regulated genes (250):
ACER2, ACOT1, ADAMTS1, ADAMTSL5, ADGRG1, ADORA2A, ADPRHL1, AEN, AGR2, AGRN, AKR7L, AMIGO3, ANXA2R, AQP6, ARHGDIB, ARL14EPL, ART1, ASB11, ASPDH, AVPR1A, B3GNT8, BCL2, BCL2A1, BICDL1, BMP6,
BSND, C16orf78, C19orf85, C2CD4B, CACNG1, CAMP, CASQ1, CATIP, CCDC38, CCNE2, CCNQ, CD27, CD320, CD48, CDK11B, CEBPE, CES5A, CFAP157, CIMIP6, CLDN23, CLDN9, CLEC2A, CORO6, COX4I2, COX7B2,
CSAG2, CXorf58, CYP4A22, DCST1, DDC, DDN, DDX6, DIRAS3, DLX3, DMRT1, DNAI7, DOK7, DQX1, DRC5, DRD3, EBI3, ECEL1, EGFL6, EIF4E1B, ELOA2, ELOVL6, ENTPD3, EPO, ESAM, EXOG,
F2RL2, FAIM2, FAM153A, FAM187B, FAM209B, FAM222A, FGF20, FLT3LG, FNDC9, FOXD1, FPR1, FPR2, FRAT1, FRK, FZD1, GATA1, GBP3, GDF7, GDNF, GJA10, GLIPR1L2, GNG13, GOLGA6B, GPR179, GRAP,
GSC, GTF2H2C, GUCY2F, H3C3, HACD2, HAPLN2, HBA1, HBE1, HDAC2, HEPACAM, HHATL, HLA-DQA2, HS3ST2, HSF4, IDO2, IFITM10, IGFL3, IL17B, IRAG2, ITGAL, JPH3, KCNA2, KCNA7, KCNE1, KCNH4,
KCNK13, KCNK3, KLRF2, KRT222, KRTAP13-4, KRTAP5-7, LCT, LGALS12, LMOD2, LRRC10B, LRRC63, LRRC74B, LRRD1, LST1, LTB, LTF, LURAP1, LYRM2, MAG, MDFIC2, MINDY4B, MIOX, MLANA, MMRN1, MUC17,
MUC5B, MUSK, MYOM2, NAMPT, NLGN3, NLRP10, NRROS, NT5C1B, NUTM2G, NXF2, NXPE1, NXPE4, OC90, OCIAD1, ODAPH, OR10G4, OR2A1, OR52A5, OR8D4, OVOL3, PADI6, PAG1, PAX7, PCDHA7, PCDHB10,
PCDHGA12, PCYOX1L, PDZRN3, PF4V1, PHOSPHO1, PIP4P1, PITX2, PLK2, PLVAP, PNLIPRP3, PNMA5, PRB1, PRODH2, PRR35, PTCHD4, PTPN22, RANBP2, RASAL3, RBM10, REN, RNF169, RNF32, ROPN1B, RORC, RRAD,
RTN4RL1, S100A2, S100Z, SAG, SAMD15, SCG2, SDR9C7, SELL, SERPINH1, SERTM2, SIPA1L2, SLC12A3, SLC26A1, SMCO3, SMIM47, SMPD2, SOFU1, SPAM1, SPEF1, SQOR, SRC, SSTR3, SUPT3H, SYT16, TBC1D21,
TBXA2R, TBXT, TENT5D, TESPA1, TFAP2D, TMEM156, TMEM255B, TMEM70, TMEM89, TMOD4, TMPRSS13, TOMM20L, TRAF4, TSPAN13, TSPYL2, UBA2, UTP15, VSIG10L2, VSX2, YPEL5, ZC3H11B, ZDHHC11B, ZNF285, ZNF333, ZNF628
